Set: CPC007 A549 6H-BRD-K60870698-10.0
Species: Homo sapiens
Database: Enrichr library LINCS L1000 Chem Pert
Set type: genes differentially expressed after treatment with a drug or compound
Resource: https://clue.io/

Up-regulated or higher (194):
AASS, ABCA4, ACO2, ACVR1, ADCY2, ADH1B, ADH5, ADIPOR1, AFF1, ANP32A, ANXA4, AOX1, AP2S1, APC, APC2, APEH, APOC1, ARID5B, ASGR2, ASRGL1, ATP6V0E1, ATXN10, B9D2, BAP1, BEX4,
BIRC2, BRAP, BTBD2, C11orf71, C19orf53, C1orf56, C2CD5, C5, CACNA1G, CAMTA1, CAT, CBLL1, CCDC144A, CCDC59, CCDC68, CCL25, CD300A, CD40, CD55, CD6, CDC25B, CDC42EP1, CDH3, CELF2, CEP76,
CERS4, CETN1, CHRNA9, CLCNKB, CLDN7, CLEC4M, CNOT8, COL11A1, COL1A1, COLGALT2, COPZ2, COQ8A, COX16, CPD, CRCP, CREB3L1, CRISP1, CRKL, CUL9, DBP, DCAF11, DCLK1, DHRS12, DHX9, DICER1,
DLEC1, DNASE2, DPYSL4, EDA, EIF3M, ELAVL1, EPOR, EPS8L2, ERAL1, ERC2, EZH2, FAIM, FBXL12, FLJ42627, FSTL3, GABRA3, GADD45B, GAP43, GFAP, GHR, GP6, GPC1, GRN, GTF2H3, HDAC6,
HDGFL3, HLA-C, HNRNPL, HSD17B11, HSPH1, IFT122, IGHM, ITGA2B, ITGA4, ITPR3, KIF5C, KIR2DS5, KIRREL1, KLHL21, LOXL1, MELK, MNAT1, MPC2, MPIG6B, NKAPD1, NOL3, NOS3, NOTCH1, NPHP4, NPRL3,
NQO2, NR4A3, OTOF, PAIP1, PAX4, PAX8, PKP3, PLCE1, PLP1, PLS1, PLS3, PLXDC1, PLXNA1, PLXNB1, PODXL, POLE2, POLR3F, POP5, PPARG, PPP1R14B, PPP1R17, PRCP, PRX, PSMB8, PTK2B,
QTGAL, RAP1GAP, RASGRF1, RBM15B, REG1CP, RFPL2, RFX1, RHOV, RIMS2, RNASEH2A, RNH1, RPL18, RRN3, SERPINB13, SIKE1, SIRT3, SLC22A1, SLC29A1, SLC2A6, SLC30A10, SLC38A6, SLC3A2, SLC5A6, SNCA, SOX11,
SPACA9, SPN, SPPL2B, SQOR, SRC, SSTR3, ST6GAL1, STIMATE, STX1A, TANK, TLCD3A, TRIM13, UBE2C, UTP25, VWA7, YIPF1, ZC3H7B, ZMIZ1, ZNF821

Down-regulated or lower (96):
AGPAT4 AGXT AJAP1 ALDH9A1 ALDOA ANK1 ANK2 APAF1 ARHGDIB ASGR1 ATP2B1 ATP5MJ ATRX B4GALT7 BAHCC1 BLM BLZF1 CADM4 CALCRL CASKIN2 CCDC40 CD81 CD86 CD8A CEMIP2
CFTR CHD3 CHIC2 CLEC1B CLN3 CNIH1 CROCCP3 CTAG2 CYP2A7 DAXX DEGS1 DLEC1 DNAJC1 DNASE1L1 DOCK5 DSP EED EFNA4 EGFR ELF4 ELK4 ELMO1 EPHA4 ESR1 F9
FBLN2 FERMT2 FEZ2 GFI1B GPATCH3 GRM5 GYG2 H2AC8 HGF HROB HS3ST1 IMPDH1 INHBE IPO9 ITIH4 JADE2 JMJD6 KIAA0509 KRT5 LILRB3 LINC00339 LINC01565 LOC440434 LPGAT1 NENF
NPY4R NRG1 OXCT1 PCM1 PLEKHH3 PMS2P5 POP4 PPIA PRUNE1 PSMG1 PYY RABGAP1L RPN1 SESN1 STAT5B TRAPPC10 TUBB6 ULK2 UTP25 VPS26C ZNF468
